# Increased/decreased drug resistance in NALM-6, ONC212 0.15 µM

Organism: Homo sapiens
Source: BioGRID ORCS
Library: Extended Knockout Library (EKO) (CRISPRn, knockout, Cas9)
Format: Pool, positive and negative selection
Genes scored: 19010
Analysis: RANKS
Hit criterion: Score.2 (FDR) < 0.05
Study: Jacques S (2020), PMID 32094149

Genes with a positive RANKS score show increased resistance to ONC212 upon KO, genes with a negative RANKS score show increased sensitivity to ONC212 upon KO

Hits (24):
- CLPP (caseinolytic mitochondrial matrix peptidase proteolytic subunit): RANKS score 10.7
- MIPEP (mitochondrial intermediate peptidase): RANKS score 5.4
- TARS1 (threonyl-tRNA synthetase 1): RANKS score 3.68
- TUFM (Tu translation elongation factor, mitochondrial): RANKS score 3.5
- MRPS6 (mitochondrial ribosomal protein S6): RANKS score 3.34
- ERCC2 (ERCC excision repair 2, TFIIH core complex helicase subunit): RANKS score 3.31
- MRPS33 (mitochondrial ribosomal protein S33): RANKS score 3.26
- MRPL53 (mitochondrial ribosomal protein L53): RANKS score 3.19
- UQCRFS1 (ubiquinol-cytochrome c reductase, Rieske iron-sulfur polypeptide 1): RANKS score 3.05
- CDH24 (cadherin 24): RANKS score 2.93
- TFAM (transcription factor A, mitochondrial): RANKS score 2.91
- NDUFA2 (NADH:ubiquinone oxidoreductase subunit A2): RANKS score 2.87
- MRPS5 (mitochondrial ribosomal protein S5): RANKS score 2.77
- HSD17B10 (hydroxysteroid 17-beta dehydrogenase 10): RANKS score 2.73
- GPN2 (GPN-loop GTPase 2): RANKS score 2.69
- MRPL19 (mitochondrial ribosomal protein L19): RANKS score 2.68
- UQCRC1 (ubiquinol-cytochrome c reductase core protein 1): RANKS score 2.6
- CYCS (cytochrome c, somatic): RANKS score 2.6
- MRPS26 (mitochondrial ribosomal protein S26): RANKS score 2.54
- MRPL23 (mitochondrial ribosomal protein L23): RANKS score 2.53
- MTG1 (mitochondrial ribosome associated GTPase 1): RANKS score 2.51
- MRPL39 (mitochondrial ribosomal protein L39): RANKS score 2.46
- CDCA8 (cell division cycle associated 8): RANKS score -3.83
- EEFSEC (eukaryotic elongation factor, selenocysteine-tRNA specific): RANKS score -4.11

Cells: NALM-6 (Pre-B Acute Lymphoblastic Leukemia Cell Line)
Setup: Drug Exposure, 15 Days, ONC212 0.15 µM
Phenotype: response to chemicals
